# CRCGN013_HEPG2_24H:B11

Organism: Homo sapiens
Source: Harmonizome dataset Carcinogenome Chemical Perturbation Carcinogenicity Signatures
Set type: small molecule perturbation
Association: gene-small molecule perturbation associations by differential expression of gene following small molecule perturbation
Measurement: gene expression by L1000 assay

tamoxifen 1.29 um perturbation at 24 h in HEPG2 (Carcinogenome)

Increased expression (15):
- UBQLN2 (ubiquilin 2)
- SYNE2 (spectrin repeat containing nuclear envelope protein 2)
- ABCC5 (ATP binding cassette subfamily C member 5)
- HDGFL3 (HDGF like 3)
- EVL (Enah/Vasp-like)
- CCL2 (C-C motif chemokine ligand 2)
- NFKBIE (NFKB inhibitor epsilon)
- SNAP25 (synaptosome associated protein 25)
- CCDC85B (coiled-coil domain containing 85B)
- CLPX (caseinolytic mitochondrial matrix peptidase chaperone subunit X)
- NOL3 (nucleolar protein 3)
- ZNF589 (zinc finger protein 589)
- PRR15L (proline rich 15 like)
- GATA2 (GATA binding protein 2)
- CD40 (CD40 molecule)

Decreased expression (21):
LDHD, PKIG, GNAS, CCNB2, THAP11, TRIB3, CNDP2, TARBP1, DERA, ANKRD10, NT5DC2, ITGAE, GDF15, MRPS2, ST6GALNAC2, HMG20B, DCK, ALDH7A1, DHRS7, CD96, TXNDC9
